Organism: Rattus norvegicus
Source: Enrichr library DrugMatrix
Set type: genes differentially expressed in rat or human cells and tissues after a compound
Resource: https://ntp.niehs.nih.gov/drugmatrix/

Up-regulated or higher (304):
Abcb10, Acta1, Acta2, Actn3, Acyp1, Adam10, Akt2, Amfr, Anapc5, Ankrd13c, Arf5, Arhgap11a, Arl8b, Asb8, Atp5f1a, Atp5f1d, Atp5mc1, Atp6v1a, Bcas2, Bkgd, Blzf1, Bmi1, C2, Ca2, Calm3,
Cand1, Canx, Capn7, Casq1, Cavin2, Cbll1, Cbln2, Ccna2, Ccni, Ccnl1, Cd1d1, Cd2bp2, Cd53, Cdc25b, Cdc42ep3, Cdc50a, Cdca4, Cdh1, Cdkn3, Chd4, Chordc1, Churc1, Cic, Ckm, Clk3,
Clta, Cnn2, Comt, Cotl1, Cox7a2l, Coxfa4l3, Cpne3, Creg1, Cstb, Ctla2a, Ctsh, Cxcl12, Cycs, Dars1, Dazap1, Ddx21, Ddx39a, Ddx42, Dnajc9, Dohh, Dstn, Dusp7, Dync1li2, Eef1b2, Eef1g,
Eif3a, Eif3h, Emc3, Etnk1, Ewsr1, Exoc3l4, F5, Fam111a, Fam117a, Fam98c, Fbl, Fermt3, Fgl2, Fhl1, Fth1, Fundc1, Gabarap, Gadd45a, Gars1, Gch1, Gclm, Gdi2, Glod4, Glod5, Gnb1,
Gp5, Gripap1, Gstp1, Gusb, Gypc, H2az2, Hemgn, Hmbs, Hmga2, Hmgb1, Hmgb2, Hmgn1, Hnrnpa1, Hnrnpf, Hnrnpk, Hprt1, Hrg, Hspe1, Iapp, Igfbp5, Ikzf5, Ilk, Irf7, Itgb1, Jagn1,
Jak3, Jchain, Kbtbd2, Kgd4, Kifc1, Pnp, Krcc1, Lage3, Lamtor2, Ldhal1, Lgals3bp, Lgalsl, Lig1, Limd2, Lmnb1, LOC120102456, LOC682398, LOC685548, LOC690109, Lsm12, Luc7l2, Lyl1, Lypla2, Lyz2, Magt1,
Mapkapk5, Mapre1, Mcm5, Memo1, Mgmt, Mgp, Mki67, Mrfap1, Mrps11, Mrps28, Mrps35, Mrps5, Mthfd2, Mybpc2, Myl11, Nap1l1, Nap1l4, Napa, Ncbp1, Ndufa5, Ndufb7, Ndufb8, Ndufs6, Ndufv2, Nek9,
Net1, Nfe2, Nfe2l2, Nlgn2, Nme1, Nme2, Nop10, Nop58, Npm1, Npy, Nudt4, Nup153, Oas1k, P4hb, Paf1, Paics, Pcbp1, Pck2, Pdia3, Pecr, Pfdn2, Pfdn5, Pgk1, Pi4kb, Plpp6,
Pms2, Pom121, Popdc2, Ppp1r12c, Ppp1r21, Ppp2cb, Prf1, Prg2, Prim1, Prph, Prps1, Psma2, Psma4, Psmb4, Psmd2, Psmd6, Pth2r, Ptpn11, Rab5if, Ran, Rasa3, Rasgrp2, Rbm25, Rbm3, Rbpms2,
RGD1563521, Rhbdd3, Rnasek, Rnf10, Rpl10a, Rpl13a, Rpl29, Rpl32, Rpl35a, Rpl6, Rps11, Rps20, Rps5, Rps7-ps20, Rps8, Rpsa, Rrm1, Rrp7a, Samd9, Selenof, Selenoh, Selp, Septin5, Serbp1, Sert1,
Sfr1, Sgf29, Skap2, Slc40a1, Slc4a1, Smap2, Smim8, Smox, Snrpb, Snw1, Son, Srsf11, Ssb, Ssbp2, Ssx2ip, Stmn1, Swi5, Tacc3, Tacr1, Tagln2, Tardbp, Tceal8, Tcp1, Tcp11l2, Tent4b,
Tfrc, Thada, Timm8a1, Tln1, Tmcc2, Tmod1, Tnni2, Tomm20, Tpm2, Tpm4, Tpt1, Tsc22d1, Txn1, Uba3, Ubqln1, Ubtf, Uqcrc2, Uqcrh, Vdac3, Vps51, Vwf, Wdr1, Ybx1, Ybx3, Ywhae,
Zc3h15-ps3, Zfp36l1, Zfp638, Zfx

Down-regulated or lower (296):
Abtb2, Acp5, Acsl3, Actl6a, Adgre5, Ak2, Akr1a1, Alad, Alas2, Alox15, Alox5ap, Anapc15, Ankrd10, Anp32e, Anpep, Anxa1, Ap1s2, Ap2m1, Arap1, Arhgap45, Arhgdib, Arl4a, Arl5c, Arrb2, Atosb,
Atp2b1, Atp5mc2, Atp5po, Atp6ap2, Atp6v0b, Axin1, B3GNT1, Babam2, Banf1, Bloc1s2, Bnip1, Bri3, C1qa, Calm2, Capg, Casp2, Ccdc12, Ccdc59, Cd37, Cdc42, Cdipt, Cdk1, Cdkn2c, Ceacam1, Cenpt,
Cep85, Cfl1, Cggbp1, Chd3, Clk4, Clns1a, Cnp, Cnppd1, Col1a1, Commd6, Copa, Cops4, Copz1, Cox18, Cox5a, Cpeb4, Csde1, Ctbp1, Ctdsp1, Ctss, Cuta, Cxxc5, Dek, Dennd4b, Dhrs11,
Dnpep, Dusp11, Dusp2, Dync1i2, Eif4a1, Emb, Emc10, Fam98a, Fancd2, Fbxo7, Fcgrt, Fcna, Fcnb, Fech, Fem1b, Fhip2a, Flna, Furin, G3bp2, Gda, Gemin2, Git2, Glul, Gmfg, Golga7,
Gpbp1, Gpsm3, Grn, Gtf2b, Gtpbp2, H1f0, Hbs1l, Hck, Hdac1, Hipk1, HIST1H4B, Hmgn3, Hnrnpm, Hopx, Hp, Hspa5, Hspa8, Ifngr1, Ifrd1, Il2rg, Incenp, Ints14, Ip6k1, Itm2c, Itpa,
Ivd, Jtb, Kat2b, Kcnn4, Kel, Klf4, Lamp1, Lamtor1, Lcn2, Lcp1, Ldha, Lgals3, LOC366772, Lrg1, Lsm8, Lsp1, Ltb4r, Macroh2a1, Maf1, Map4k2, Mat2b, Mfn2, Mgst1, Mknk1, Mmp14,
Mmp9, Mogs, Mrpl28, Msl2, Msrb1, Mta2, Mtmr6, Mutyh, Mvk, Myo9b, Ncaph2, Ndel1, Nedd4l, Nedd8, Nek7, Notch2, Nup210, Nxt1, Osbpl9, Oser1, Ostf1, Pan3, Papss1, Pcna, Pgam1,
Pgls, Pglyrp1, Pias1, Pik3cd, Pkib, Plac8, Plcl2, Polr2c, Polr2f, Polr2g, Ppp1cb, Ppp1r18, Prc1, Prdx2, Prr13, Prr14, Psmb3, Psmb7, Psmc1, Psmd13, Psme1, Psme4, Ptp4a3, Ptpa, Ptpn18,
Ptprj, Pts, Rab24, Rack1, Rbbp6, Rbbp7, Rere, Rexo2, RGD1561181, RGD1564906, Rgs19, Rgs2, Rhog, Rmnd5a, Rnaset2, Rnpep, Rnps1, Rpia, Rpl10, Rpl23, Rps10, Rps15, Rps17, Rps19, Rps3a,
S100a4, S100a9, Sae1, Sart3, Sdcbp, Septin1, Serp1, Sf3b2, Shmt2, Sike1, Sirt7, Slc7a5, Slpi, Smarcc1, Smim14, Snx3, Sparc, Spc24, Srd5a3, Srgn, Srsf5, Stk10, Stk38, Stmp1, Stx5,
Sub1, Syk, Tbce, Timm13, Tk1, Tmed9, Tmem14c, Tmem256, Tmem50a, Tmpo, Tnfsf13, Tomm22, Top1, Tor1aip1, Tprg1l, Triobp, Trpc4ap, Tspan8, Tuba1b, Tubb4b, Tubb5, Txnip, Tyrobp, Ubqln4, Ubxn6,
Ucp2, Unc93b1, Urah, Urod, Use1, Usp3, Vdac2, Vim, Vsir, Wdr13, Wdr83os, Wtap, Xpo7, Ypel3, Ypel4, Yrdc, Ywhah, Zdhhc16, Zfp36l2, Zranb2, Zup1

Gene set: Bleomycin A2-12 mg/kg in Saline-Rat-Bone marrow-3d
